Gene list: LJP005 BT20 3H-enzastaurin-10
Species: Homo sapiens
Database: Enrichr library LINCS L1000 Chem Pert
Set type: genes differentially expressed after treatment with a drug or compound
Resource: https://clue.io/

Up-regulated or higher (10):
CALM1, CRABP1, DKK1, GSTT1, H2BC8, MCL1, NEAT1, SNAPC1, TLR4, TSPAN8

Down-regulated or lower (14):
- RBP1 (retinol binding protein 1)
- CSRP2 (cysteine and glycine rich protein 2)
- HEY1 (hes related family bHLH transcription factor with YRPW motif 1)
- SFRP1 (secreted frizzled related protein 1)
- DSG2 (desmoglein 2)
- FOXF1 (forkhead box F1)
- TIMP3 (TIMP metallopeptidase inhibitor 3)
- PLIN2 (perilipin 2)
- CA2 (carbonic anhydrase 2)
- PTGIS (prostaglandin I2 synthase)
- SPRY1 (sprouty RTK signaling antagonist 1)
- VCAN (versican)
- TNS3 (tensin 3)
- TCIM (transcriptional and immune response regulator)
